# chlorzoxazone-2263

Organism: Homo sapiens
Source: Harmonizome dataset CMAP Signatures of Differentially Expressed Genes for Small Molecules
Set type: small molecule perturbation
Association: gene-small molecule associations by differential expression of gene following small molecule perturbation
Measurement: gene expression by microarray

Increased expression (99):
ADAMTS9, AHCYL1, AKAP9, ATF7, ATP6V1D, ATP8B1, BMP10, CALCR, CCL23, CD1E, CD48, CD53, CDC42BPA, CDH2, CPA2, CPB1, CSNK1G1, CTNNA2, CUBN, CXADR, DAPK1, DLC1, DNASE1L2, DTNB, EHMT2,
ETV5, FGFR1, FKSG49, GABBR2, GABRB2, GAS7, GLS, GNPTAB, GPLD1, HFE, HSF2BP, IDI2-AS1, INPP5J, ITGAM, JCAD, KCNAB3, KCNQ2, KEL, KIF25-AS1, KIF5A, KLRB1, KRT38, LTB, MAFF, MAPK8IP3,
MTRF1L, NLGN1, NPAS3, NR6A1, OGA, PARD6B, PKNOX1, PKNOX2, POU5F1B, RAD52, RAP1GAP, RARRES2, RNF126P1, RSPH14, S100A8, SAMD9, SCD5, SERPINA7, SH2D3A, SIGLEC6, SIPA1L3, SIRT5, SLC6A13, SLIT1, SMC4,
SOS2, SPATS2L, SQSTM1, SRGAP3, SRPK3, SULT1B1, TAC3, TBX5, TEX15, TMEM63A, TNFRSF13B, TRA, TRAF3IP3, TSSK2, TTLL4, TUBA3C, TUBB7P, UBA6, USB1, VPS13B, VPS37A, WSCD1, XRCC2, ZNF235

Decreased expression (98):
ACADS, ACSL4, AEN, APLP1, ARHGDIB, ARID3B, ARMC6, B3GALT4, BGLAP, C3, CALML5, CAMK1, CARM1, CBL, CBX8, CCDC69, CDK18, CDKN1A, CLDN9, CORO7, CRY2, DDX54, DGAT1, DHX35, DUSP13B,
DVL1, DYRK3, EFNA3, EGFL7, EPHX2, ERCC6, FAM120C, FAM204A, FBXO22, FBXO31, FXR2, GLB1L2, GRB7, HDAC11, HS1BP3, HSD17B1, HSPA1L, IFI35, IL12RB1, IL17RA, ITPKB, KLHL26, KRT24, LIN7B, LINC00115,
LRRC61, LYPD3, METTL16, MRPL44, NDUFAF7, NFKBIL1, NLRX1, NOL12, NPTX1, NUDT18, OGDH, PAFAH2, PES1, PIM1, POLR1G, PPT2, PRAF2, PRODH, PYCR3, PYGB, QTRT1, RAC3, RLN1, RPL23AP32, SCUBE2,
SECTM1, SGTA, SIK1, SIX1, SLC30A3, SLC35C1, TCIRG1, TGFBI, TMEM132A, TMUB2, TNFRSF11A, TRAPPC14, TRIM5, TSPAN1, UAP1L1, UBXN6, UNC93B1, VCPIP1, VIM, VIPR1, XAB2, YY2, ZNF324
